# estradiol-6957

Organism: Homo sapiens
Source: Harmonizome dataset CMAP Signatures of Differentially Expressed Genes for Small Molecules
Set type: small molecule perturbation
Association: gene-small molecule associations by differential expression of gene following small molecule perturbation
Measurement: gene expression by microarray

Increased expression (99):
- ZSCAN26 (zinc finger and SCAN domain containing 26)
- SNAPC2 (small nuclear RNA activating complex polypeptide 2)
- LARP6 (La ribonucleoprotein 6, translational regulator)
- TDRD1 (tudor domain containing 1)
- FAM114A2 (family with sequence similarity 114 member A2)
- NEUROD1 (neuronal differentiation 1)
- NXN (nucleoredoxin)
- CHMP6 (charged multivesicular body protein 6)
- CREM (cAMP responsive element modulator)
- CROCC (ciliary rootlet coiled-coil, rootletin)
- TCF3 (transcription factor 3)
- PTPN11 (protein tyrosine phosphatase non-receptor type 11)
- EXOC7 (exocyst complex component 7)
- H2BC17 (H2B clustered histone 17)
- CNGB3 (cyclic nucleotide gated channel subunit beta 3)
- ITGAL (integrin subunit alpha L)
- C9orf40 (chromosome 9 open reading frame 40)
- SYCP2 (synaptonemal complex protein 2)
- TFF2 (trefoil factor 2)
- TPMT (thiopurine S-methyltransferase)
- ZFX (zinc finger protein X-linked)
- MSI1 (musashi RNA binding protein 1)
- SMC1A (structural maintenance of chromosomes 1A)
- FGL1 (fibrinogen like 1)
- MPZL2 (myelin protein zero like 2)
- PSKH1 (protein serine kinase H1)
- CD47 (CD47 molecule)
- AOX1 (aldehyde oxidase 1)
- MARS1 (methionyl-tRNA synthetase 1)
- LTC4S (leukotriene C4 synthase)
- ABHD2 (abhydrolase domain containing 2, acylglycerol lipase)
- CFAP69 (cilia and flagella associated protein 69)
- PDE4DIP (phosphodiesterase 4D interacting protein)
- MORC3 (MORC family CW-type zinc finger 3)
- INPP5K (inositol polyphosphate-5-phosphatase K)
- SLC23A2 (solute carrier family 23 member 2)
- SERPINB9 (serpin family B member 9)
- ZNF141 (zinc finger protein 141)
- MMP19 (matrix metallopeptidase 19)
- MAPK8IP3 (mitogen-activated protein kinase 8 interacting protein 3)
- CEP135 (centrosomal protein 135)
- GMEB1 (glucocorticoid modulatory element binding protein 1)
- KCNK15 (potassium two pore domain channel subfamily K member 15)
- FOLR1 (folate receptor alpha)
- TTC28 (tetratricopeptide repeat domain 28)
- ZSCAN12 (zinc finger and SCAN domain containing 12)
- POLR3D (RNA polymerase III subunit D)
- PLPBP (pyridoxal phosphate binding protein)
- RFTN1 (raftlin, lipid raft linker 1)
- EGR3 (early growth response 3)
- MAN1C1 (mannosidase alpha class 1C member 1)
- DNAJC28 (DnaJ heat shock protein family (Hsp40) member C28)
- OASL (2'-5'-oligoadenylate synthetase like)
- IKBKB (inhibitor of nuclear factor kappa B kinase subunit beta)
- PLAA (phospholipase A2 activating protein)
- SLC29A1 (solute carrier family 29 member 1 (Augustine blood group))
- KDM4B (lysine demethylase 4B)
- RGS12 (regulator of G protein signaling 12)
- ZNF573 (zinc finger protein 573)
- CDC14B (cell division cycle 14B)
- CXXC4 (CXXC finger protein 4)
- LRRC23 (leucine rich repeat containing 23)
- HIVEP2 (HIVEP zinc finger 2)
- MDM2 (MDM2 proto-oncogene)
- TMPO (thymopoietin)
- GPR153 (G protein-coupled receptor 153)
- BMP2K (BMP2 inducible kinase)
- HOXA6 (homeobox A6)
- FOXG1 (forkhead box G1)
- PLCG1 (phospholipase C gamma 1)
- EFEMP1 (EGF-like fibulin extracellular matrix protein 1)
- HPS1 (HPS1 biogenesis of lysosomal organelles complex 3 subunit 1)
- FAM120C (family with sequence similarity 120 member C)
- CCN1 (cellular communication network factor 1)
- KLF6 (KLF transcription factor 6)
- HIP1 (huntingtin interacting protein 1)
- THAP3 (THAP domain containing 3)
- NPY1R (neuropeptide Y receptor Y1)
- SULT1B1 (sulfotransferase family 1B member 1)
- CHAC1 (ChaC glutathione specific gamma-glutamylcyclotransferase 1)
- CELSR2 (cadherin EGF LAG seven-pass G-type receptor 2)
- CSTA (cystatin A)
- SLC20A2 (solute carrier family 20 member 2)
- LIME1 (Lck interacting transmembrane adaptor 1)
- RNF19B (ring finger protein 19B)
- HOXC10 (homeobox C10)
- TUBA3C (tubulin alpha 3c)
- PCNX2 (pecanex 2)
- SLC25A37 (solute carrier family 25 member 37)
- NFYA (nuclear transcription factor Y subunit alpha)
- XK (X-linked Kx blood group antigen, Kell and VPS13A binding protein)
- DPYSL4 (dihydropyrimidinase like 4)
- WDR62 (WD repeat domain 62)
- EPS15L1 (epidermal growth factor receptor pathway substrate 15 like 1)
- RPS3A (ribosomal protein S3A)
- SOCS3 (suppressor of cytokine signaling 3)
- IFIT5 (interferon induced protein with tetratricopeptide repeats 5)
- TUBA4B (tubulin alpha 4b)
- YLPM1 (YLP motif containing 1)

Decreased expression (98):
- NCS1 (neuronal calcium sensor 1)
- LYRM9 (LYR motif containing 9)
- SLC17A5 (solute carrier family 17 member 5)
- C6orf47 (chromosome 6 open reading frame 47)
- S100A7 (S100 calcium binding protein A7)
- GIT2 (GIT ArfGAP 2)
- ZKSCAN3 (zinc finger with KRAB and SCAN domains 3)
- KPTN (kaptin, actin binding protein)
- CYP2J2 (cytochrome P450 family 2 subfamily J member 2)
- IRAK4 (interleukin 1 receptor associated kinase 4)
- METTL25B (methyltransferase like 25B)
- ZNF253 (zinc finger protein 253)
- TEAD3 (TEA domain transcription factor 3)
- TMC5 (transmembrane channel like 5)
- USP5 (ubiquitin specific peptidase 5)
- SNIP1 (Smad nuclear interacting protein 1)
- RAB3IL1 (RAB3A interacting protein like 1)
- RNF170 (ring finger protein 170)
- AAAS (aladin WD repeat nucleoporin)
- MUL1 (mitochondrial E3 ubiquitin protein ligase 1)
- ZNF675 (zinc finger protein 675)
- MTSS2 (MTSS I-BAR domain containing 2)
- ZNF767P (zinc finger family member 767, pseudogene)
- FLT4 (fms related receptor tyrosine kinase 4)
- GMPPB (GDP-mannose pyrophosphorylase B)
- TLN1 (talin 1)
- MOSPD3 (motile sperm domain containing 3)
- S100A4 (S100 calcium binding protein A4)
- PODXL2 (podocalyxin like 2)
- GAMT (guanidinoacetate N-methyltransferase)
- THBS3 (thrombospondin 3)
- LYPD1 (LY6/PLAUR domain containing 1)
- CYP26A1 (cytochrome P450 family 26 subfamily A member 1)
- SLC9A2 (solute carrier family 9 member A2)
- TRPV1 (transient receptor potential cation channel subfamily V member 1)
- TEDC2 (tubulin epsilon and delta complex 2)
- TMEM212 (transmembrane protein 212)
- FIP1L1 (factor interacting with PAPOLA and CPSF1)
- SPACA9 (sperm acrosome associated 9)
- CRY2 (cryptochrome circadian regulator 2)
- TRIM5 (tripartite motif containing 5)
- APOO (apolipoprotein O)
- CISH (cytokine inducible SH2 containing protein)
- FAAP24 (FA core complex associated protein 24)
- TMEM62 (transmembrane protein 62)
- SYNGR3 (synaptogyrin 3)
- EDC3 (enhancer of mRNA decapping 3)
- TINF2 (TERF1 interacting nuclear factor 2)
- SEMA4A (semaphorin 4A)
- NHERF2 (NHERF family PDZ scaffold protein 2)
- RBM42 (RNA binding motif protein 42)
- XRCC3 (X-ray repair cross complementing 3)
- TOP6BL (TOP6B like initiator of meiotic double strand breaks)
- ROBO3 (roundabout guidance receptor 3)
- ARID3A (AT-rich interaction domain 3A)
- TTC33 (tetratricopeptide repeat domain 33)
- CLCN2 (chloride voltage-gated channel 2)
- RPL13P5 (ribosomal protein L13 pseudogene 5)
- C1orf115 (chromosome 1 open reading frame 115)
- ACTR8 (actin related protein 8)
- HOXC13 (homeobox C13)
- RIPK1 (receptor interacting serine/threonine kinase 1)
- TCTN2 (tectonic family member 2)
- GTF2A1 (general transcription factor IIA subunit 1)
- AKR1C3 (aldo-keto reductase family 1 member C3)
- NUAK1 (NUAK family kinase 1)
- DSCAM (DS cell adhesion molecule)
- PARP16 (poly(ADP-ribose) polymerase family member 16)
- NACA2 (nascent polypeptide associated complex subunit alpha 2)
- CBX7 (chromobox 7)
- ACVR2A (activin A receptor type 2A)
- WDCP (WD repeat and coiled coil containing)
- VGF (VGF nerve growth factor inducible)
- CORT (cortistatin)
- DDX54 (DEAD-box helicase 54)
- TASL (TLR adaptor interacting with endolysosomal SLC15A4)
- UPK3B (uroplakin 3B)
- GNA13 (G protein subunit alpha 13)
- EGLN3 (egl-9 family hypoxia inducible factor 3)
- BBC3 (BCL2 binding component 3)
- KLHL25 (kelch like family member 25)
- ADCY6 (adenylate cyclase 6)
- FBXO22 (F-box protein 22)
- INF2 (inverted formin 2)
- LGR4 (leucine rich repeat containing G protein-coupled receptor 4)
- NDRG4 (NDRG family member 4)
- CLDN4 (claudin 4)
- MAP3K20 (mitogen-activated protein kinase kinase kinase 20)
- ANXA1 (annexin A1)
- SPANXC (SPANX family member C)
- FAM131A (family with sequence similarity 131 member A)
- DNAL4 (dynein axonemal light chain 4)
- SLC12A9 (solute carrier family 12 member 9)
- RPS14P3 (ribosomal protein S14 pseudogene 3)
- OPRPN (opiorphin prepropeptide)
- TAOK1 (TAO kinase 1)
- H2BC15 (H2B clustered histone 15)
- TIGD6 (tigger transposable element derived 6)
